Organism: Mus musculus
Source: Enrichr library HDSigDB Mouse 2021
Set type: gene signatures collected for Huntington's disease research
Resource: https://www.hdinhd.org/

Genes (44):
Ahnak2, Alpk1, Anxa2, Bag3, Cabp7, Calca, Card9, Crtac1, Ephb6, Fndc4, Gpnmb, Hcn1, Hspb6, Idh3g, Kcna1, Kcng1, Klk7, Lcp1, Mcam, Mpp3, Nefh, Nefl, Nefm, Pappa, Pcbp3,
Pcdh12, Phlda2, Prph, Rab3d, Ret, Rhobtb2, S100a10, Sema3a, Sez6l, Shox2, Slc10a4, Slc18a3, Slc27a6, Slc30a3, Slit3, Susd2, Syndig1l, Tspan18, Uts2

Gene set: Markers Of Facial Motor Nucleus In Pontine Tegmentum PMID22996553
Study: PMID:22996553
